Perturbed factor: GATA2 (DataSet_03_100)
Species: Homo sapiens
Database: KnockTF
Method: differential expression after knockdown or knockout of a transcription factor or cofactor; direction is not given

Most changed genes, in the source's order (500):
ADH1B, CCL20, STK32B, GYS2, FREM2, CHGB, LOC440704, CGA, INHBB, AACSP1, C3, FAM110C, KCNH8, PTX3, SYN3, CAGE1, SCARA5, PLPPR4, HPSE2, MAGEB18, PTGER2, BPESC1, ADAMTS9, PDCL2, NPY1R,
GSG1L, IL17B, SPDYA, CA3, IL31RA, TRPM4, HSH2D, GDF5, SLITRK1, CDA, ATP8B4, CLDN8, STEAP4, CCDC160, CLCA3P, ENPEP, IL6, IZUMO1, ADH1C, DDX53, MORC1, TMEM35A, DEFB127, TMEM132B, CLDN1,
ANGPTL1, KLRC4, FAM124B, CYFIP2, ADCY4, ST8SIA4, RAI2, LRRC31, GNAT2, KIR2DL3, IPO11, AFMID, IP6K3, NXPH1, C11orf87, SOST, TTTY10, SCN3A, VWC2, GADD45G, PTHLH, TECRL, TBC1D10C, DNAJB7, MAGEC1,
RORB, H2BC17, ITGA2, IL18, SLITRK5, ANGPTL4, RXFP1, USP26, OR7A5, COL23A1, KRT6A, CCDC102B, COL4A6, ATP2A3, TG, FMR1NB, GIMAP7, GOLGA6L6, ITPKA, PANX3, TTC9, OR2J3, OPN1SW, RAPSN, CXCL2,
GGT5, GSTA3, H3C3, CD207, F13B, MYH4, GABRR3, DSC1, CHODL, BHLHE23, NLRP4, PDGFRL, MYF6, ADGRL3, FGF16, IFNA1, LIF, PCBD1, KCNK3, KCTD12, SLC1A2, TMPRSS12, GPR171, KCNJ11, MAP7D2,
CBLN2, IL1B, SHISA3, PCSK5, TEX14, EPHB6, PPBP, NEFL, C1orf210, PRIMA1, GPR83, KRT24, HS3ST4, SPRNP1, CREB3L1, NDP, C20orf96, ADGRG4, HCRTR1, FCGR1A, SPZ1, KRTCAP3, RFX6, KRTAP3-3, KCND1,
FZD10, CALB1, EREG, CCL25, KRT19P2, SIAH3, LRRTM1, ARHGAP36, SCN4A, RD3, ZBTB16, NECAB1, LRG1, ITGAM, ATP12A, WNT4, CXCL1, GBP5, KRTAP8-1, SPRR2C, LINGO2, PDYN, LSAMP, EPHX2, LELP1,
SYT2, PMS2P4, EVPLL, GPBAR1, BAMBI, F2RL3, ARSL, RGS7BP, SELE, CXCL12, CRCT1, GRIK4, GBP4, IL2, SLC10A2, HNF4G, ZNF646, SLC13A1, HIP1, SLC36A4, ELOVL7, GPR160, CPN2, FRRS1, ENPP6,
DEFA6, NOXO1, KIF2B, SLCO6A1, GUCY2F, C2orf15, MAFB, SNX31, CD274, PLXNC1, GPC5, GARIN6, NAT8B, INE1, TMPRSS4, DPYD, NIPAL4, TMEM184B, GPR52, FIGLA, TSPYL6, DKK1, VIP, KBTBD11, NRG4,
LHCGR, LHFPL3, OR7C1, BZW2, LIM2, AKR1C3, SLC46A2, FMO1, FOXF2, LOXHD1, CLCA4, TMEM196, CFAP276, OR51B4, PNLIPRP2, C1orf220, PLA2G7, FBXL9P, GPR75, TRPC6, KRT33A, DUSP4, SLC12A8, PENK, CORO2A,
GUCY1A2, SERPINB4, LOC100130452, SYNGR3, NKX2-2, ACTA1, NOS2, FBP1, IFNA7, KCNQ5, ASF1B, MYO18B, RNASE2CP, SLC25A18, LRRC17, KCNN1, EFNA4, CELF2, FCN1, SOHLH2, SLC2A1, ANGPTL6, KRTAP19-1, PCDHB1, VWA5A,
STAP1, NDRG3, CPEB3, MMP20, ADGRD1, RNFT2, INSC, PKIA, ZNF185, GCM1, KCNA5, KIR2DS4, SPATA46, KLHL13, PRDM9, MED24, MYH6, ITGB8, LRRC4B, DPYSL3, GOLT1A, HSD11B2, RPRM, PRG2, GNAO1,
ZNF154, OSR2, LRRN3, CELA1, SULT1C4, OSGIN1, KCNK6, SNAP91, LVRN, KHDC1L, ZNF257, ASTN1, SLC30A10, MYBPC2, H2AC6, CD24, FIBIN, LGALS4, INSM1, SLC7A2, ADGRF2P, MYL9, C1QB, TREM1, ENPP2,
ACMSD, TAS2R8, PDE3B, GRK7, WFDC1, DOK6, CCDC110, MAOB, KRT83, LMOD2, BFSP2, LOC283038, DKFZp434J0226, NR5A1, SSTR1, USP29, LINC02716, CPXM1, SLC6A18, MTMR1, PTPN5, TMSB4Y, REDIC1, BIRC3, LY6S-AS1,
FST, MFSD6, SHISA6, DNAJC12, CPLX1, DCP2, PGLYRP1, ASB9, GPR158, B3GNT5, SLC46A3, MPP4, MBD3L2, SP5, TPPP3, KRT23, CLDN16, MIA, BRDT, RNASE3, XKRX, GAB4, CCDC80, RBP3, MAGEC3,
APRG1, SOAT1, LMAN1L, H2BC4, CCDC27, LRIG1, NEFM, GAPT, PI15, SLC2A12, FAM66D, MYH15, DUSP21, IFNA21, DACH1, SLC5A2, ENTREP2, UTS2R, SLC5A7, MGAM, CCDC87, ANKRD45, CLRN1, KIAA1614, RIPPLY2,
TMEM150C, IFNA5, RPL3L, MYLK3, MMP13, CYP4F2, ANOS1, UCP1, C11orf65, ATF3, S100A9, PDPN, PIP5K1B, MSTN, CACNB4, PLCXD3, GDF10, ADCY1, PRKCQ, KRTAP9-9, TMEM102, ELANE, LYPD3, GALNT6, TESC,
NKAIN1, OLR1, INHBE, CCN3, RHBG, WBP2NL, PRM2, GUCY1B2, KRTAP1-3, GARIN1A, ENDOU, FLG2, ANKS4B, CRHBP, SP7, ATP8A2, PDE6C, NPY5R, FAM24A, TTC41P, MYH2, CDY1, RANBP3L, PPP1R14C, PMFBP1,
OLFML1, SEMA3C, SPI1, BASP1, SERPINA5, C1orf162, NMBR, RIBC2, P2RY6, MEGF10, POM121L9P, MTX1, KRTAP9-8, GMFG, CPO, DHRS7C, EPB41L3, DSCAM, IFNK, PYGM, COLEC12, RPL13AP17, GNAT3, C11orf16, LPL,
DGAT2, LIPJ, SPTLC2, SLITRK4, DIO2, KRT19, PSORS1C1, HCK, UMODL1, ZYG11A, COL15A1, SLC16A2, OR1A2, S100P, SOX15, GFI1, ST8SIA1, TRAT1, ZNF365, ACADL, LDHAL6B, CCK, HYAL1, PRLR, MAGEA11
